CPC012 HT29 6H-BRD-K27170250-10.0
Homo sapiens, Enrichr library LINCS L1000 Chem Pert

Set type: genes differentially expressed after treatment with a drug or compound
Resource: https://clue.io/

Up-regulated or higher (18):
ABI2 ADAP1 BRAP CD3E CTSE DNAH9 DTNA HAVCR1 MEAK7 NFX1 NRSN2 NRTN RPA3 ZNF783 ZNF79 ZNHIT2 ZNHIT3 ZNHIT6

Down-regulated or lower (3):
- GPC1 (glypican 1)
- AFF1 (ALF transcription elongation factor 1)
- CTRB2 (chymotrypsinogen B2)
